# Rosiglitazone_NCI-H2030

Organism: Homo sapiens
Source: Harmonizome dataset Tahoe Therapeutics Tahoe 100M Perturbation Atlas
Set type: drug perturbation
Association: gene-drug perturbation associations by differential expression of gene following drug perturbation
Measurement: gene expression by RNA-seq

Rosiglitazone perturbation in NCI-H2030 cell line (Tahoe Therapeutics)

Increased expression (100):
TXNRD1, HSP90AB1, GRAMD1B, CXCL8, TM4SF1, FTH1, AKAP12, PM20D1, TFPI2, FGB, NPM1, RTN4, NRG1, CYP1B1, ITGB1, KIF5B, CALM2, HSPD1, NAMPT, PABPC1, SEMA3C, PDIA6, NQO1, ENO1, ANXA5,
EDIL3, USP3, SLC7A11, HDAC9, YWHAE, PSMD14, COXFA4L3, MATR3, RAD21, PPP3CA, FGG, YWHAZ, CCT5, PFDN2, OSMR, WDR43, XRCC6, HSPA8, CXCL2, ARL5B, MKI67, DLGAP5, RPL4, LAMB1, IMMT,
TNPO1, PPP2R2A, AREG, PDIA3, HNRNPU, TMEM123, ACSL3, HNRNPA1, ADAM9, CSDE1, ETS1, CCNL1, PTGES3, TPM3, ADGRG6, RPLP0, MSN, PRKDC, PSMA3, YES1, FXR1, XPO1, STAT1, TPM4, DGKD,
MAP3K20, EPRS1, GPAT3, TPR, SYAP1, YBX3, AHR, SSB, RSPO3, XRCC5, NUP58, BIRC3, CCT6A, CYP51A1, EIF3A, NUP153, PJA2, ARHGEF12, LANCL1, LUC7L2, ERRFI1, YME1L1, NCOA7, VMP1, MAP1B

Decreased expression (100):
- TMSB10 (thymosin beta 10)
- MT2A (metallothionein 2A)
- ERO1A (endoplasmic reticulum oxidoreductase 1 alpha)
- THSD4 (thrombospondin type 1 domain containing 4)
- PITPNC1 (phosphatidylinositol transfer protein cytoplasmic 1)
- CMIP (c-Maf inducing protein)
- SAMD4A (sterile alpha motif domain containing 4A)
- FMNL2 (formin like 2)
- DOCK4 (dedicator of cytokinesis 4)
- FNDC3B (fibronectin type III domain containing 3B)
- PDE4D (phosphodiesterase 4D)
- ROBO2 (roundabout guidance receptor 2)
- SHANK2 (SH3 and multiple ankyrin repeat domains 2)
- IGFBP3 (insulin like growth factor binding protein 3)
- SMOC1 (SPARC related modular calcium binding 1)
- NFAT5 (nuclear factor of activated T cells 5)
- FTL (ferritin light chain)
- AGAP1 (ArfGAP with GTPase domain, ankyrin repeat and PH domain 1)
- FLNB (filamin B)
- ACTG1 (actin gamma 1)
- ARIH1 (ariadne RBR E3 ubiquitin protein ligase 1)
- ARHGAP26 (Rho GTPase activating protein 26)
- VIM (vimentin)
- EGFR (epidermal growth factor receptor)
- RAD51B (RAD51 paralog B)
- RPL37A (ribosomal protein L37a)
- NEGR1 (neuronal growth regulator 1)
- ZSWIM6 (zinc finger SWIM-type containing 6)
- NEBL (nebulette)
- KCNMA1 (potassium calcium-activated channel subfamily M alpha 1)
- PYGL (glycogen phosphorylase L)
- MAML3 (mastermind like transcriptional coactivator 3)
- NDRG1 (N-myc downstream regulated 1)
- GBE1 (1,4-alpha-glucan branching enzyme 1)
- ATXN1 (ataxin 1)
- EXT1 (exostosin glycosyltransferase 1)
- TRIO (trio Rho guanine nucleotide exchange factor)
- PARD3 (par-3 family cell polarity regulator)
- LPP (LIM domain containing preferred translocation partner in lipoma)
- IMMP2L (inner mitochondrial membrane peptidase subunit 2)
- CTBP2 (C-terminal binding protein 2)
- MYO1E (myosin IE)
- GPRC5A (G protein-coupled receptor class C group 5 member A)
- PTPRM (protein tyrosine phosphatase receptor type M)
- USP34 (ubiquitin specific peptidase 34)
- P4HB (prolyl 4-hydroxylase subunit beta)
- ARHGEF28 (Rho guanine nucleotide exchange factor 28)
- DOCK5 (dedicator of cytokinesis 5)
- NHS (NHS actin remodeling regulator)
- FAM107B (family with sequence similarity 107 member B)
- UTRN (utrophin)
- CUX1 (cut like homeobox 1)
- RERE (arginine-glutamic acid dipeptide repeats)
- RPL36 (ribosomal protein L36)
- DST (dystonin)
- IGF2 (insulin like growth factor 2)
- RPL23 (ribosomal protein L23)
- NEDD4L (NEDD4 like E3 ubiquitin protein ligase)
- ACTN1 (actinin alpha 1)
- HERC4 (HECT and RLD domain containing E3 ubiquitin protein ligase 4)
- RBMS3 (RNA binding motif single stranded interacting protein 3)
- RPS12 (ribosomal protein S12)
- RAB7A (RAB7A, member RAS oncogene family)
- EFNA5 (ephrin A5)
- VPS13B (vacuolar protein sorting 13 homolog B)
- ZBTB20 (zinc finger and BTB domain containing 20)
- ASAP1 (ArfGAP with SH3 domain, ankyrin repeat and PH domain 1)
- RPS3 (ribosomal protein S3)
- UBR5 (ubiquitin protein ligase E3 component n-recognin 5)
- CAVIN1 (caveolae associated protein 1)
- HLA-B (major histocompatibility complex, class I, B)
- RPL31 (ribosomal protein L31)
- NHSL1 (NHS like 1)
- LARP4B (La ribonucleoprotein 4B)
- INTS6 (integrator complex subunit 6)
- AHNAK (AHNAK nucleoprotein)
- BASP1 (brain abundant membrane attached signal protein 1)
- VCL (vinculin)
- ASAP2 (ArfGAP with SH3 domain, ankyrin repeat and PH domain 2)
- TTC28 (tetratricopeptide repeat domain 28)
- TTC3 (tetratricopeptide repeat domain 3)
- RPS19 (ribosomal protein S19)
- EPAS1 (endothelial PAS domain protein 1)
- NPAS2 (neuronal PAS domain protein 2)
- ALCAM (activated leukocyte cell adhesion molecule)
- GNAS (GNAS complex locus)
- PTPRJ (protein tyrosine phosphatase receptor type J)
- HSP90AA1 (heat shock protein 90 alpha family class A member 1)
- BIRC6 (baculoviral IAP repeat containing 6)
- PRKCA (protein kinase C alpha)
- SERPINE2 (serpin family E member 2)
- RPS17 (ribosomal protein S17)
- UBASH3B (ubiquitin associated and SH3 domain containing B)
- CRIM1 (cysteine rich transmembrane BMP regulator 1)
- SLC35F3 (solute carrier family 35 member F3)
- SNX14 (sorting nexin 14)
- IGFBP4 (insulin like growth factor binding protein 4)
- SVIL (supervillin)
- NLK (nemo like kinase)
- EHBP1 (EH domain binding protein 1)
